Gene set: CPC017 SKB 24H-emetine-10.0
Species: Homo sapiens
Database: Enrichr library LINCS L1000 Chem Pert
Set type: genes differentially expressed after treatment with a drug or compound
Resource: https://clue.io/

Up-regulated or higher (144):
- CD59 (CD59 molecule (CD59 blood group))
- ACTL8 (actin like 8)
- TAF7L (TATA-box binding protein associated factor 7 like)
- SSTR3 (somatostatin receptor 3)
- DEFB1 (defensin beta 1)
- C11orf71 (chromosome 11 open reading frame 71)
- RPA1 (replication protein A1)
- POLR1C (RNA polymerase I and III subunit C)
- SQLE (squalene epoxidase)
- SOX11 (SRY-box transcription factor 11)
- TAOK1 (TAO kinase 1)
- LHCGR (luteinizing hormone/choriogonadotropin receptor)
- NPTN (neuroplastin)
- ATG10 (autophagy related 10)
- AOX1 (aldehyde oxidase 1)
- PTMA (prothymosin alpha)
- HNRNPA3 (heterogeneous nuclear ribonucleoprotein A3)
- SPINK2 (serine peptidase inhibitor Kazal type 2)
- PLCB3 (phospholipase C beta 3)
- FTSJ1 (FtsJ RNA 2'-O-methyltransferase 1)
- APBB2 (amyloid beta precursor protein binding family B member 2)
- RFPL2 (ret finger protein like 2)
- SERPINB13 (serpin family B member 13)
- ELAVL1 (ELAV like RNA binding protein 1)
- UGCG (UDP-glucose ceramide glucosyltransferase)
- LRPAP1 (LDL receptor related protein associated protein 1)
- NQO2 (N-ribosyldihydronicotinamide:quinone dehydrogenase 2)
- ERG28 (ergosterol biosynthesis 28 homolog)
- NR1H2 (nuclear receptor subfamily 1 group H member 2)
- NABP1 (nucleic acid binding protein 1)
- KDM5B (lysine demethylase 5B)
- RREB1 (ras responsive element binding protein 1)
- KIF5C (kinesin family member 5C)
- RPL18 (ribosomal protein L18)
- PID1 (phosphotyrosine interaction domain containing 1)
- SRPK3 (SRSF protein kinase 3)
- DMP1 (dentin matrix acidic phosphoprotein 1)
- KCNF1 (potassium voltage-gated channel modifier subfamily F member 1)
- FOXJ3 (forkhead box J3)
- ADAMTS7 (ADAM metallopeptidase with thrombospondin type 1 motif 7)
- PLSCR2 (phospholipid scramblase 2)
- HEMK1 (HemK methyltransferase 1, mitochondrial release factors N(5)-glutamine)
- OGFRL1 (opioid growth factor receptor like 1)
- CALM1 (calmodulin 1)
- RPL31 (ribosomal protein L31)
- SLC30A10 (solute carrier family 30 member 10)
- SLC35A1 (solute carrier family 35 member A1)
- ARHGAP28 (Rho GTPase activating protein 28)
- ANKRD10 (ankyrin repeat domain 10)
- MAOB (monoamine oxidase B)
- ERC2 (ELKS/RAB6-interacting/CAST family member 2)
- PKLR (pyruvate kinase L/R)
- SRC (SRC proto-oncogene, non-receptor tyrosine kinase)
- KCNK15 (potassium two pore domain channel subfamily K member 15)
- BEX4 (brain expressed X-linked 4)
- BCL7A (BAF chromatin remodeling complex subunit BCL7A)
- RAB11FIP2 (RAB11 family interacting protein 2)
- ITGB5 (integrin subunit beta 5)
- CREB1 (cAMP responsive element binding protein 1)
- CLCNKB (chloride voltage-gated channel Kb)
- CCNF (cyclin F)
- FAIM (Fas apoptotic inhibitory molecule)
- UBQLN2 (ubiquilin 2)
- ARHGAP32 (Rho GTPase activating protein 32)
- IL16 (interleukin 16)
- AQP1 (aquaporin 1 (Colton blood group))
- ABCA5 (ATP binding cassette subfamily A member 5)
- SIKE1 (suppressor of IKBKE 1)
- POLR3F (RNA polymerase III subunit F)
- CALU (calumenin)
- SNAP25 (synaptosome associated protein 25)
- ABCA6 (ATP binding cassette subfamily A member 6)
- REEP4 (receptor accessory protein 4)
- ATP6V1D (ATPase H+ transporting V1 subunit D)
- PEA15 (proliferation and apoptosis adaptor protein 15)
- PPP2R5B (protein phosphatase 2 regulatory subunit B'beta)
- SLC38A6 (solute carrier family 38 member 6)
- HAVCR1 (hepatitis A virus cellular receptor 1)
- PSIP1 (PC4 and SRSF1 interacting protein 1)
- RFX1 (regulatory factor X1)
- HTATSF1 (HIV-1 Tat specific factor 1)
- PLXDC1 (plexin domain containing 1)
- FN1 (fibronectin 1)
- SLC29A1 (solute carrier family 29 member 1 (Augustine blood group))
- COQ8A (coenzyme Q8A)
- COLEC12 (collectin subfamily member 12)
- NPAS2 (neuronal PAS domain protein 2)
- TAF6 (TATA-box binding protein associated factor 6)
- GOLGA2 (golgin A2)
- KERA (keratocan)
- NR4A2 (nuclear receptor subfamily 4 group A member 2)
- SNAPC3 (small nuclear RNA activating complex polypeptide 3)
- SPPL2B (signal peptide peptidase like 2B)
- CLEC7A (C-type lectin domain containing 7A)
- PODXL (podocalyxin like)
- PODNL1 (podocan like 1)
- TCP10L3 (t-complex 10 like 3 (pseudogene))
- PLXNB1 (plexin B1)
- ACKR4 (atypical chemokine receptor 4)
- ODAD2 (outer dynein arm docking complex subunit 2)
- NPEPL1 (aminopeptidase like 1)
- DDX60 (DExD/H-box helicase 60)
- ZNF862 (zinc finger protein 862)
- PPFIBP2 (PPFIB scaffold protein 2)
- RNASEH2A (ribonuclease H2 subunit A)
- SOD2 (superoxide dismutase 2)
- CD63 (CD63 molecule)
- CD4 (CD4 molecule)
- TIMP2 (TIMP metallopeptidase inhibitor 2)
- SLC38A7 (solute carrier family 38 member 7)
- DHX40 (DEAH-box helicase 40)
- LOXL1 (lysyl oxidase like 1)
- SFN (stratifin)
- AMDHD2 (amidohydrolase domain containing 2)
- PRCP (prolylcarboxypeptidase)
- RIMS2 (regulating synaptic membrane exocytosis 2)
- GGA2 (golgi associated, gamma adaptin ear containing, ARF binding protein 2)
- EIF5A (eukaryotic translation initiation factor 5A)
- FGA (fibrinogen alpha chain)
- GPR107 (G protein-coupled receptor 107)
- CCDC59 (coiled-coil domain containing 59)
- LY75 (lymphocyte antigen 75)
- EDA2R (ectodysplasin A2 receptor)
- SLC22A1 (solute carrier family 22 member 1)
- PLS3 (plastin 3)
- CASP6 (caspase 6)
- PPIA (peptidylprolyl isomerase A)
- GUF1 (GTP binding elongation factor GUF1)
- PLP1 (proteolipid protein 1)
- RHOV (ras homolog family member V)
- SLC3A2 (solute carrier family 3 member 2)
- PPP1R14B (protein phosphatase 1 regulatory inhibitor subunit 14B)
- ARID5B (AT-rich interaction domain 5B)
- PLXNA1 (plexin A1)
- C6orf62 (chromosome 6 open reading frame 62)
- DTNA (dystrobrevin alpha)
- ATF2 (activating transcription factor 2)
- SYK (spleen associated tyrosine kinase)
- PRX (periaxin)
- ART3 (ADP-ribosyltransferase 3 (inactive))
- XBP1 (X-box binding protein 1)
- ATP5PF (ATP synthase peripheral stalk subunit F6)
- EYA2 (EYA transcriptional coactivator and phosphatase 2)
- PSEN1 (presenilin 1)

Down-regulated or lower (107):
- ABCA2 (ATP binding cassette subfamily A member 2)
- ABCF3 (ATP binding cassette subfamily F member 3)
- ABHD5 (abhydrolase domain containing 5, lysophosphatidic acid acyltransferase)
- ACADL (acyl-CoA dehydrogenase long chain)
- ACAT2 (acetyl-CoA acetyltransferase 2)
- ADO (2-aminoethanethiol dioxygenase)
- AKR1C2 (aldo-keto reductase family 1 member C2)
- ALOX5 (arachidonate 5-lipoxygenase)
- AMZ2 (archaelysin family metallopeptidase 2)
- APOC4 (apolipoprotein C4)
- APOE (apolipoprotein E)
- ARHGAP15 (Rho GTPase activating protein 15)
- ASB8 (ankyrin repeat and SOCS box containing 8)
- ASGR2 (asialoglycoprotein receptor 2)
- ASH1L (ASH1 like histone lysine methyltransferase)
- ASIC3 (acid sensing ion channel subunit 3)
- ASRGL1 (asparaginase and isoaspartyl peptidase 1)
- ATF4 (activating transcription factor 4)
- ATG3 (autophagy related 3)
- ATG4A (autophagy related 4A cysteine peptidase)
- BBLN (bublin coiled coil protein)
- BCL6 (BCL6 transcription repressor)
- BICD2 (BICD cargo adaptor 2)
- BUB1 (BUB1 mitotic checkpoint serine/threonine kinase)
- CACNB1 (calcium voltage-gated channel auxiliary subunit beta 1)
- CACYBP (calcyclin binding protein)
- CALCRL (calcitonin receptor like receptor)
- CALR (calreticulin)
- CASP1 (caspase 1)
- CCDC25 (coiled-coil domain containing 25)
- CD163 (CD163 molecule)
- CDH6 (cadherin 6)
- CDHR1 (cadherin related family member 1)
- CEACAM5 (CEA cell adhesion molecule 5)
- CENPC (centromere protein C)
- CHD3 (chromodomain helicase DNA binding protein 3)
- CHRNG (cholinergic receptor nicotinic gamma subunit)
- CLEC11A (C-type lectin domain containing 11A)
- CLSTN1 (calsyntenin 1)
- CLTCL1 (clathrin heavy chain like 1)
- CLXN (calaxin)
- COPS8 (COP9 signalosome subunit 8)
- CPSF1 (cleavage and polyadenylation specific factor 1)
- CREB1 (cAMP responsive element binding protein 1)
- CSTF2 (cleavage stimulation factor subunit 2)
- CTNND1 (catenin delta 1)
- CTSZ (cathepsin Z)
- CYP3A4 (cytochrome P450 family 3 subfamily A member 4)
- DAPK1 (death associated protein kinase 1)
- DBR1 (debranching RNA lariats 1)
- DNMT3L (DNA methyltransferase 3 like)
- DNPH1 (2'-deoxynucleoside 5'-phosphate N-hydrolase 1)
- DPT (dermatopontin)
- DSP (desmoplakin)
- DYNC2LI1 (dynein cytoplasmic 2 light intermediate chain 1)
- EBF2 (EBF transcription factor 2)
- EHD1 (EH domain containing 1)
- EIF1AX (eukaryotic translation initiation factor 1A X-linked)
- EML3 (EMAP like 3)
- EPN2 (epsin 2)
- EPS8 (EGFR pathway substrate 8, signaling adaptor)
- ERAL1 (Era like 12S mitochondrial rRNA chaperone 1)
- ERLIN1 (ER lipid raft associated 1)
- FDFT1 (farnesyl-diphosphate farnesyltransferase 1)
- FOXO4 (forkhead box O4)
- GABRR2 (gamma-aminobutyric acid type A receptor subunit rho2)
- GFPT1 (glutamine--fructose-6-phosphate transaminase 1)
- GPAA1 (glycosylphosphatidylinositol anchor attachment 1)
- H2BC8 (H2B clustered histone 8)
- HCG4 (HLA complex group 4)
- HFE (homeostatic iron regulator)
- HMBS (hydroxymethylbilane synthase)
- HMOX2 (heme oxygenase 2)
- ICA1 (islet cell autoantigen 1)
- IKBKE (inhibitor of nuclear factor kappa B kinase subunit epsilon)
- KNG1 (kininogen 1)
- LIN7A (lin-7 cell polarity scaffold A)
- LINC01565 (long independently transcribed non-coding RNA 1565)
- MAPKBP1 (mitogen-activated protein kinase binding protein 1)
- MELK (maternal embryonic leucine zipper kinase)
- MNAT1 (MNAT1 component of CDK activating kinase)
- NPBWR2 (neuropeptides B and W receptor 2)
- NR2E3 (nuclear receptor subfamily 2 group E member 3)
- NUP133 (nucleoporin 133)
- P3H2 (prolyl 3-hydroxylase 2)
- PGRMC1 (progesterone receptor membrane component 1)
- PLK1 (polo like kinase 1)
- PTK2B (protein tyrosine kinase 2 beta)
- PTPRC (protein tyrosine phosphatase receptor type C)
- RBM15B (RNA binding motif protein 15B)
- RBM6 (RNA binding motif protein 6)
- RECK (reversion inducing cysteine rich protein with kazal motifs)
- RFX5 (regulatory factor X5)
- RRP8 (ribosomal RNA processing 8)
- SGF29 (SAGA complex associated factor 29)
- SMARCA4 (SWI/SNF related BAF chromatin remodeling complex subunit ATPase 4)
- SSBP2 (single stranded DNA binding protein 2)
- TMEM258 (transmembrane protein 258)
- TOX4 (TOX high mobility group box family member 4)
- USP1 (ubiquitin specific peptidase 1)
- WDR83OS (WD repeat domain 83 opposite strand)
- WDTC1 (WD and tetratricopeptide repeats 1)
- ZNF586 (zinc finger protein 586)
- ZNF783 (zinc finger protein 783)
- ZNF79 (zinc finger protein 79)
- ZNHIT2 (zinc finger HIT-type containing 2)
- ZNHIT6 (zinc finger HIT-type containing 6)
